Gene set: GSE159678 6 V 3 CHLOROQUINE HUMAN
Species: Homo sapiens
Database: Enrichr library RummaGEO DrugPerturbations 2025
Study: GSE159678
Set type: genes differentially expressed after treatment with a drug or compound
Resource: https://rummageo.com/

Up-regulated or higher (618):
H4C15, CEACAM4, ZNF827, PYCARD, RBMS1, PITPNM2, CDCA7, ARHGEF18, SLC25A45, ZNF395, CX3CR1, USP3, KIR3DL1, DOCK8, TDRD15, CCDC85B, NANOS3, IPCEF1, ADRB2, RARG, CCIN, PTP4A3, IFI44L, NBEAL2, LMOD2,
LILRA5, SERPINB1, EZR, P2RX1, GIMAP1, SNTB1, TMEM229B, ICA1, IKZF3, CIB3, C1orf115, TSPOAP1, PATE2, DUSP7, RPS27, CDADC1, SMAD3, BCR, FCHSD1, JADE1, C1QTNF3, CCND2, STK39, ADGRG5, ADCY8,
ADGRG1, NKG7, RPL26, RAP1GAP2, TIGD1, IRAG2, PECR, LEFTY2, RAB27A, TMEM135, KLHL42, VILL, TRIM52, TCF7L2, LGALS3BP, IFITM2, ACAP1, ZBP1, CCDC69, C16orf54, CTSW, C1orf52, GNLY, RAB44, STK17B,
GCA, PGM1, XKR6, HSH2D, CREB5, IL17RA, FNDC11, ICA1L, NIBAN1, RASGRP4, CEP85L, MAP4K4, KIAA0319L, RAB37, CARD16, S1PR4, NCOA7, ADARB1, SPECC1, TRIM40, TRIB2, TNFRSF10C, RHOF, RPL37A, PPP2R5A,
TLE5, FHIP2A, VSTM1, S100Z, P2RY13, SLA2, ITGA2B, TSPAN18, MYOT, MAP3K5, KIAA1958, MEFV, SLC25A37, IGFBP7, HOOK3, TNK2, MRGPRF, EPB41L5, MLLT3, CIMAP2, CD300H, NAALADL1, TMEM63A, PIKFYVE, RINL,
OSBPL7, ARMH1, NIPAL4, CRYBG2, PLAGL2, HKDC1, NHERF1, RPL31, DIAPH1, GPR27, JAK3, CARS1, LRG1, RAB11FIP5, TM9SF4, S100A12, ADD3, RASAL3, WSB1, DGKD, PATL2, RGS14, RBP4, HDAC9, ITGA1,
LTB4R, ELMO2, GMFG, CR1, RIPOR2, ITGAL, SEPTIN14, OSMR, ITGA4, S100A9, SPNS3, TRAF3IP3, TET1, STING1, ITGAM, SLC22A31, PRKCQ, LRRK2, SLC26A3, ACSS3, CFP, CHST12, PLCL2, CDH17, STAC3,
ITPR3, ISG20, FBXW7, MSRB1, ZC3HAV1L, CLU, MAP2K6, C19orf38, GFOD1, APOBEC3C, SHISA5, MGST1, IFFO2, HAL, SPON2, SMAD1, SPTLC2, TCN2, PLBD1, CXCR2, CD300A, HYCC2, PROK2, HYCC1, C1RL,
PXYLP1, MLC1, SUSD3, SPIC, OPRL1, PDGFD, ZNF90, FPR1, PRELID2, TMEM91, MND1, CORO2A, SLITRK4, S1PR3, SHE, HCN2, MINDY1, CRBN, FAM43A, PEX6, HPGD, ARHGEF3, MYO7B, FUT7, TUBB,
BIN2, FCGR1A, RNF149, PADI4, TSPAN2, CACNG2, SLC2A9, EXT1, IRAG1, AFAP1L2, SNX20, ICAM3, FBXO44, FYN, SYNE3, TMC6, SULF2, RPL28, SH3D19, F5, S100A8, SELL, SPARC, SRD5A1, MPZ,
OGT, RPL30, LMTK3, CRISPLD2, TREM1, MED13L, SYNGR1, RGS9BP, SLC37A3, MTMR11, PXDN, TMEM38A, RBM38, CD37, TMEM131L, TRIM58, MKI67, AVPR2, TESC, NTNG2, PDZD4, MYADM, NFE2, MPP7, GALNT3,
PTK2B, TBX21, ASGR2, NR2C1, MROH5, VNN2, FLOT2, FGD3, TIFA, CCDC88C, MTMR1, MXD3, UBA7, IFNG, SEMA4F, EPB41, TCEA3, SMARCD3, COX7A1, CORO1A, RELL2, TRIM25, RAC2, GPBAR1, MT1F,
PCNX2, SHROOM1, CLEC1B, CNRIP1, SNAPC3, RD3L, ABTB2, GIMAP7, TCP11L2, MTARC2, IQSEC1, VCAN, PRSS16, MYLIP, ITGB3, CLDN5, SLCO4C1, PGAP1, PLSCR3, CD33, CAMK2G, TMEM154, TES, SPATA13, SUSD1,
CNIH4, CHST15, NHSL2, CD1D, EIF4E3, FBXL5, PSD4, CDKN2D, LDLRAP1, SGCE, FUT3, RABGAP1L, LCNL1, CD93, JPH4, SIGIRR, HDAC4, ARMH2, INSL3, AGAP2, H3-7, OTOF, DDIAS, GRK6, SNX32,
PTPRN2, DACH1, TMEM71, BAIAP3, POFUT1, SLC24A4, CXCR1, TMPO, KLF4, NDUFB9, CARD11, TREML2, RNF44, EPHB4, CDKN1B, DECR1, TMEM121B, LYST, IMPA2, CARS2, NEDD9, LPAR5, FBXW4, AKNA, NACC2,
TMTC2, TBC1D10C, CA5B, FBXO9, LIMD2, SVIL, TRIM7, SLC2A1, IFITM3, RXFP2, LPGAT1, APBB1IP, MCTP2, MPPE1, NTSR1, STK38, RPL37, GPX7, GLT1D1, AIM2, PPP1R9B, AMIGO2, ANKRD45, F13A1, AMOTL1,
MYO1G, PARP3, C1orf116, DLC1, TRIM71, MPIG6B, BICC1, IFITM1, ING1, RGS3, ZNF276, RNASE2, APOBEC3G, PTGFR, TLCD3B, FAM117A, SMTNL1, GLIPR2, OR56B4, RUFY4, HHEX, UPK3A, CDC42EP3, KIF21B, BIVM,
MTRR, SELPLG, PIK3CG, MICAL2, MEGF9, SIAE, CD244, ATP2B4, ATP8B2, CIDEB, MS4A4E, ACAA1, CNGA4, VIPR1, NUAK2, CRACR2A, HMGB2, MTARC1, KCNJ9, PPP1R16B, SPTBN1, YAF2, SLC44A2, FANCA, STN1,
EPHX2, SLC40A1, RHOB, RPL11, ARAP2, CHST8, PRICKLE1, FLT3LG, SLFN12L, MBD5, TMC8, MBOAT1, PABIR2, PHF21A, TLE3, MAP4K1, F2R, GRAP2, CLEC12A, TDRD9, HRH2, ADAM19, AP5B1, EPS8L1, CCNE2,
KIF23, KLF10, AP1G2, SEPTIN6, FGF23, FSTL3, SPRY3, ESYT1, FPR2, HEBP2, PLCD1, MT2A, BLVRA, ZNF394, NUDT19, RAB39B, SLC35D3, RFX7, SEPTIN1, ENTPD1, FCN1, CYFIP2, ANXA8L1, CAPN2, ARMC12,
LRBA, STX16, E2F2, NEXN, OOSP4B, MCL1, ARHGAP29, MAST4, NUP210, ZAP70, SSH2, ISL2, ARHGEF1, APOBEC3D, SNPH, SLC2A3, ECE1, APAF1, EFEMP2, TMEM8B, PLAC8, NFATC2, FRAT1, TSPAN32, KDM1B,
CD7, FAXC, TUT7, VNN1, CEMIP2, CSTA, SP140, ZNG1C, CPPED1, P2RY8, ICAM2, RPS6KA4, PPIAP40, PTPRCAP, DNAJB13, BAZ2A, GPCPD1, CCDC88B, FRAT2, CD55, PELI2, XKR8, SULT1A1, C11orf21, LANCL3,
FRMD3, IL16, TCHP, ZC3HAV1, NLRP1, KLF2, LY75-CD302, CD52, FGD2, RASGEF1A, PRR29, VANGL1, CARNS1, SYTL1, SOWAHA, CLEC6A, RASGRP2, RTP5, FGR, NUDT16, DSEL, BCL11A, PAQR7, CLEC12B, MMP17,
SERPINA1, RAVER2, GOLGA6A, MNDA, C10orf105, PIEZO1, IL27RA, STK26, CARMIL2, DGKG, HSPA12B, CLTCL1, CBFA2T3, ST3GAL4, PRAM1, IRS1, NLRP12, METTL9, DYSF, ERICH1, GPER1, LMNB1, MPZL2, CLSTN1, LILRA3,
NOL4L, TSPAN5, SH2D3C, LTBP3, PGGHG, SLC16A7, SYNE2, PSMA8, SYNJ2, CCND3, NKX3-1, APOBEC3A_B, AGTPBP1, NAP1L5, CDA, S100P, LRFN1, DES

Down-regulated or lower (1334):
A2M, ABCA1, ABCA6, ABCC1, ABCC5, ABHD12, ABHD2, ABHD6, ABL1, ABL2, ABR, ACD, ACE, ACHE, ACIN1, ACOD1, ACOT13, ACP2, ACP5, ACSM4, ACVR1, ACVR2A, ACY1, ADA, ADAM12,
ADAM28, ADAM9, ADAMDEC1, ADAMTS14, ADAP2, ADGRF5, ADI1, ADORA3, ADPGK, ADRA2B, AGAP3, AHCYL1, AHCYL2, AHI1, AHR, AHRR, AK8, AKR1A1, AKT1S1, ALCAM, ALDH1A2, ALG12, ALPK2, ALS2, AMDHD2,
AMPD3, ANGEL1, ANKH, ANKRD42, ANKRD44, ANKRD66, ANPEP, ANXA2, ANXA5, AOC1, AP1B1, AP2A2, AP2M1, AP2S1, APBA1, APEX2, APMAP, APOC1, APOC2, APOE, AQP5, ARG2, ARHGAP10, ARHGAP18, ARHGAP20,
ARHGAP22, ARHGAP31, ARHGAP35, ARHGAP9, ARHGEF10L, ARHGEF2, ARL2, ARL3, ARL6IP1, ARMC9, ARMCX1, ARMCX5, ARMH3, ARNT2, ARRDC2, ASB13, ASIC2, ASMTL, ATF6, ATG7, ATG9A, ATOX1, ATP13A3, ATP1A4, ATP1B3,
ATP2A2, ATP2C1, ATP6AP1, ATP6AP2, ATP6V0A1, ATP6V0B, ATP6V0E1, ATP6V1B2, ATP6V1C1, ATP6V1C2, ATP6V1F, ATP6V1H, ATRN, ATXN1, AVPI1, B3GALT6, B3GLCT, B3GNT5, BAIAP2, BANP, BBS1, BBS4, BCAP31, BCAT1, BLTP2,
BLTP3A, BMAL2, BMF, BMP2, BOD1, BRD3OS, BRD8, BTBD7, BTG3, BTN2A1, BUD13, C14orf119, C17orf58, C1orf54, C1QTNF1, C2CD2, C3, C5AR2, C6orf89, C8orf33, CACNA1G, CACNA2D4, CALCR, CALR, CAMK1D,
CAMK1G, CAMKK1, CAMSAP1, CAMSAP2, CANX, CASKIN2, CASS4, CASTOR1, CBLN3, CBR3, CBX1, CC2D1B, CCDC107, CCDC127, CCDC170, CCDC47, CCDC93, CCL13, CCL18, CCL2, CCL20, CCL22, CCL23, CCL24, CCL3,
CCL4, CCL4L2, CCL7, CCNYL1, CCR5, CCR7, CCRL2, CCSAP, CD109, CD163, CD163L1, CD1B, CD1E, CD207, CD209, CD274, CD276, CD44, CD59, CD63, CD68, CD81, CD83, CD84, CDC42BPB,
CDCP1, CDK20, CDK5RAP2, CDK9, CELSR1, CEMIP, CENPX, CEP104, CEP164, CEP170, CEP170B, CEP89, CERS6, CFAP36, CFAP410, CH25H, CHD4, CHKA, CHMP4B, CHST11, CHTF8, CIAO2A, CIB1, CIPC, CISD2,
CLCN5, CLCN6, CLCN7, CLDN23, CLEC5A, CLN6, CLN8, CLPB, CMKLR1, CNOT12, CNRIP1, COA7, COG2, COL15A1, COL22A1, COL23A1, COL4A2, COL6A1, COL6A5, COLEC12, COLGALT1, COLGALT2, COMMD3-BMI1, COPRS, COPS7A,
COQ8A, CORIN, CORO1B, COX14, COXFA4L3, CPM, CPQ, CPT2, CRABP2, CREBL2, CREG1, CREM, CRLF2, CRMP1, CRYL1, CSF1R, CSF2RA, CSTB, CTNNA1, CTNNB1, CTNND1, CTNS, CTSB, CTSH, CTSL,
CTSZ, CTTNBP2NL, CUEDC2, CXCL1, CXCL13, CXCL16, CXCL2, CXCL3, CXCL5, CXCL6, CXCL8, CXCL9, CXCR4, CXXC1, CYB561A3, CYB5R1, CYBB, CYFIP1, CYP1A1, CYP20A1, CYP27A1, CYP27B1, CYP2S1, CYSTM1, CYTH3,
DAB2, DAGLB, DAPK1, DARS2, DBNDD2, DCBLD2, DCHS1, DCLRE1B, DCSTAMP, DDB1, DDIT3, DDR1, DEGS1, DENND11, DEPDC7, DEPTOR, DGCR6L, DGCR8, DHRS3, DHRS4, DHRSX, DHX32, DHX34, DHX8, DISP1,
DLGAP2, DLL1, DLX3, DMXL2, DNAAF9, DNAH17, DNAJB12, DNAJB5, DNAJB6, DNAJC14, DNAJC5B, DNER, DNMBP, DNMT1, DNPH1, DOCK1, DOCK10, DOCK3, DOCK4, DOK7, DOP1B, DPP7, DPP9, DRC10, DSE,
DSG2, DTX2, DUOX2, DUS4L-BCAP29, DUSP10, DUSP3, DUSP4, DZIP1L, E2F6, EBF4, EDNRB, EEF2K, EEPD1, EFL1, EFTUD2, EGFL7, EHD4, EHF, EI24, EIF2B5, ELOVL1, EMP1, ENDOV, ENG, ENO3,
ENOSF1, ENOX1, ENOX2, ENTR1, EOGT, EPAS1, EPB41L1, EPB41L2, EPB41L3, EPOP, EREG, ERMAP, ERRFI1, ERV3-1, ETF1, ETV3, ETV3L, ETV5, ETV6, EVC, EXD2, EXOC3, EXOSC5, FABP4, FABP5,
FAIM2, FAM114A1, FAM131C, FAM162A, FAM168B, FAM20C, FAM234B, FAM3D, FAM50A, FAM91A1, FANCC, FASTKD4, FAT2, FBN1, FBP1, FBXO4, FBXO42, FCGRT, FCHO2, FCRLB, FHAD1, FILIP1L, FJX1, FLCN, FLRT2,
FLVCR2, FMN1, FMNL3, FN1, FOXD4L1, FOXD4L3, FOXD4L6, FOXP4, FOXRED2, FPGS, FPR3, FRMD4A, FSCN1, FTH1, FTL, FTO, FUCA2, FUOM, FZD7, FZD9, G3BP1, GAA, GABARAPL1, GAL3ST4, GALC,
GALM, GALNT6, GAPVD1, GAS2L3, GAS7, GATM, GBA1, GBGT1, GCLC, GDE1, GFPT2, GGA1, GGA2, GHDC, GIGYF1, GJB2, GK, GLB1L, GLIS3, GLOD4, GLUL, GMNN, GMPR2, GNA12, GNA15,
GNG12, GNPDA1, GNPTG, GOLIM4, GORAB, GPC4, GPN3, GPNMB, GPR107, GPR108, GPR137B, GPR157, GPR183, GPR31, GPR33, GPR68, GPR84, GPX3, GPX4, GRAMD4, GRB2, GSAP, GSDME, GSN, GSTZ1,
GTF2IRD1, GTF3C2, H2AZ2, H6PD, HACD2, HAGH, HAUS8, HDAC2, HEATR3, HEATR5A, HEATR6, HEBP1, HECTD2, HEXA, HEXB, HEY1, HGSNAT, HIBADH, HIC1, HIF1A, HILPDA, HIVEP1, HMGCL, HMGXB3, HNMT,
HNRNPH2, HNRNPLL, HRNR, HS3ST1, HS3ST3B1, HSD17B14, HSD17B4, HSPA2, HTR7, HTRA1, ICAM1, ICMT, ICOSLG, ID3, IDO1, IDO2, IDS, IER3, IER5L, IFFO1, IFI30, IFNGR1, IFT122, IFT140, IFT70A,
IGFLR1, IGFN1, IGSF22, IL10RA, IL13RA1, IL18BP, IL1A, IL1R1, IL36B, IL36R, IL36RN, IL4I1, IMMT, IMPACT, ING5, INPP1, INSM1, INTS9, IP6K1, IPO9, IQCK, IRF2BP2, IRGQ, ITGA11, ITGAE,
ITGAV, ITIH1, ITPR2, ITPRIPL2, IVNS1ABP, JAKMIP2, JOSD1, JPT2, KANK2, KANSL2, KCNA10, KCNC3, KCNH4, KCNJ10, KCTD17, KCTD5, KCTD7, KDM2B, KDSR, KIAA0319, KIF1B, KIF1C, KIF20B, KIFBP, KIFC3,
KITLG, KLF1, KLHDC3, KLHL12, KLHL26, KLHL5, KRT79, KYNU, L1CAM, LACC1, LAD1, LAIR1, LAMB3, LAMP3, LAPTM4A, LAPTM5, LGALS3, LGMN, LHFPL2, LIF, LILRB1, LILRB4, LILRB5, LMAN2L, LMNA,
LMTK1, LOXL3, LPL, LPXN, LRPAP1, LRRC23, LRRC28, LRRC3, LRRC32, LSM4, LTAP1, LTBP3, LXN, LYRM2, LYSET, M6PR, MACROH2A1, MAEA, MAFB, MAN1B1, MAN2B1, MAP1LC3C, MAP3K14, MAP4K3, MAPK13,
MAPKAP1, MAPKBP1, MAPRE3, MARCKSL1, MAST2, MB21D2, MCCC1, MCM3AP, MCOLN1, MCRIP2, MDC1, MDFIC, MED22, MED8, MEIKIN, MEIS3, MEP1A, MERTK, MEX3B, MEX3D, MFSD1, MFSD12, MGLL, MICALL2, MILR1,
MIPEP, MITF, MKKS, MKNK1, MLH1, MLLT6, MLXIPL, MMP14, MMP19, MMP7, MMP9, MMS19, MNMIP1, MOGAT1, MPHOSPH6, MPV17, MPZL1, MRAS, MRC1, MRC2, MREG, MRM2, MRO, MRPS6, MRTFB,
MS4A14, MS4A6E, MS4A7, MTCH1, MTMR4, MYLK4, MYO1E, MYO5A, MYO9B, NAB1, NAB2, NANP, NARS1, NAT8, NAV1, NAXD, NCAPG, NCCRP1, NCEH1, NCF4, NCKAP1L, NCKIPSD, NCOA5, NCR3LG1, NCS1,
NECTIN2, NECTIN4, NEK6, NEMP1, NENF, NEU3, NFE2L1, NFE2L2, NFE2L3, NFKB1, NFKBIE, NFXL1, NIF3L1, NINJ1, NIPAL1, NISCH, NLN, NPC1, NPC2, NPL, NPR1, NQO1, NR2C2AP, NR4A3, NRIP3,
NRP1, NRP2, NSMAF, NT5DC2, NTAN1, NUBP2, NUDT3, NUDT9, NUMA1, NUP188, NUP62, NUP85, NUP98, OAZ2, OCSTAMP, OLFM1, OLFML2B, OLR1, OPA3, OPN3, OR5B21, ORAI2, ORMDL2, OS9, OSBPL1A,
OSGIN1, OTOA, P2RY6, P4HA1, P4HA2, PACC1, PAFAH2, PAK1IP1, PALLD, PALS1, PAPSS1, PAQR4, PAQR5, PARL, PAX8, PCBD1, PCCA, PCDHB16, PCDHGA11, PCTP, PDCD1LG2, PDCD6, PDE4A, PDE4DIP, PDGFC,
PDIA3, PDPK1, PDPN, PDXDC1, PDXK, PEA15, PEAK1, PEPD, PFDN1, PFDN5, PFKFB3, PGLYRP4, PGP, PGPEP1, PHACTR1, PHF1, PHLDA1, PHLDB1, PI4K2A, PIAS3, PICK1, PID1, PIK3R5, PILRA, PINK1,
PIR, PITHD1, PITPNA, PKIB, PKM, PLA2G15, PLA2G4C, PLA2G7, PLAU, PLBD2, PLCB3, PLCL1, PLD2, PLD3, PLEK2, PLEKHA7, PLEKHB2, PLEKHM2, PLEKHO2, PLGRKT, PLIN2, PLOD1, PLPP3, PLTP, PLXNA1,
PLXNA2, PLXNB1, PLXND1, PMEPA1, PMFBP1, PNPO, POLR1A, POLR1D, POLR2E, POLR2G, POLR3H, POMT2, PPAN-P2RY11, PPARA, PPARD, PPFIA1, PPFIBP2, PPIP5K1, PPM1N, PPP1R37, PPP2R5D, PRDM4, PRDX1, PRELID3A, PRKAG1,
PRKAG3, PRKAR2A, PRMT2, PROC, PRPF40B, PRPF8, PRPSAP1, PRSS36, PSCA, PSD3, PSMB7, PSMC1, PSMD1, PTAFR, PTDSS2, PTGFRN, PTGR1, PTMS, PTPDC1, PUS7, PVR, PWWP3A, PXDC1, PXMP2, QKI,
QNG1, RAB13, RAB20, RAB34, RAB35, RAB38, RAB3C, RAB3IL1, RAB42, RAB5C, RAB7B, RAI1, RAI14, RALA, RALGDS, RALGPS1, RAMACL, RAMP1, RANBP10, RAP2A, RAPGEF1, RAPH1, RARRES1, RASA4, RASA4B,
RASAL1, RASAL2, RASGRP3, RASL10A, RASSF4, RBBP9, RBM15, RBP1, RCAN1, RCBTB2, RCN3, RDX, RELB, RENBP, RER1, RFX2, RGS12, RHBDD2, RHOU, RNASE1, RNASE8, RNASEK, RNF121, RNF13, RNF130,
RNF135, RNF168, RNF181, RNF185, RNF19B, RNF41, RNF5, RPS6KA2, RRAD, RREB1, RSAD1, RSRC1, RTF2, RTL3, RTL5, RTL6, RTN1, RTN2, S100B, S1PR2, SAE1, SAMSN1, SARNP, SBDS, SCAMP2,
SCAMP4, SDC2, SDC4, SDCBP, SDCCAG8, SDSL, SEC22B, SEH1L, SEMA3A, SEMA6B, SEMA7A, SEPTIN10, SERPINB2, SERPINH1, SETDB2, SFXN3, SGK1, SGK3, SGPL1, SGPP2, SHB, SHOX2, SHPK, SIAH1, SIK2,
SIPA1L2, SIRPA, SKI, SKIL, SLAMF8, SLAMF9, SLC11A2, SLC15A3, SLC16A10, SLC1A2, SLC1A3, SLC23A1, SLC25A13, SLC25A19, SLC25A37, SLC26A11, SLC26A2, SLC26A9, SLC27A1, SLC27A4, SLC29A3, SLC2A13, SLC2A8, SLC31A1, SLC35B4,
SLC35F5, SLC35F6, SLC36A1, SLC37A2, SLC37A4, SLC38A6, SLC38A7, SLC39A1, SLC39A10, SLC39A12, SLC39A6, SLC39A8, SLC3A2, SLC41A2, SLC43A2, SLC43A3, SLC45A3, SLC45A4, SLC46A1, SLC4A2, SLC4A7, SLC4A8, SLC5A3, SLC6A6, SLC6A8,
SLC7A11, SLC7A8, SLC8A1, SLC8B1, SLC9A7, SLC9D1, SLCO2B1, SLCO5A1, SLTM, SMAD6, SMAD7, SMG6, SMG9, SMIM12, SMIM30, SMUG1, SMURF2, SNX12, SNX24, SNX29, SNX30, SNX33, SNX8, SNX9, SOCS6,
SOD2, SORBS3, SOWAHC, SPAG9, SPATA31H1, SPATC1, SPECC1L, SPG21, SPHK1, SPIRE1, SPMIP1, SPNS1, SPRED1, SPRED2, SPRING1, SPRY2, SQSTM1, SRD5A3, SSH1, ST13, ST18, ST3GAL1, ST3GAL6, STAB1, STARD13,
STEAP1, STEAP3, STIP1, STK32C, STX4, STX6, STXBP1, STYXL1, SUMF2, SUMO2, SUSD6, SVEP1, SWAP70, SYNPO, SYS1, SYT12, SYT17, TAC4, TACC1, TACR1, TADA2A, TAFA3, TANC2, TANK, TARBP2,
TBATA, TBC1D14, TBC1D16, TBC1D17, TBC1D2B, TBC1D30, TBC1D5, TBC1D9B, TBL2, TBXAS1, TCEAL4, TCEAL6, TCP11L1, TDO2, TDP1, TDP2, TDRD6, TDRKH, TEC, TESK1, TEX261, TFE3, TFPI2, TGFBI, TGFBR1,
TGFBR2, TGIF1, TGM2, TGM5, THAP7, THBS1, THBS2, TIE1, TIFAB, TIGD6, TIMMDC1, TIMP2, TLCD3A, TM4SF19, TMBIM6, TMEM106A, TMEM109, TMEM119, TMEM120A, TMEM127, TMEM134, TMEM138, TMEM147, TMEM14C, TMEM150A,
TMEM18, TMEM187, TMEM192, TMEM205, TMEM218, TMEM236, TMEM26, TMEM38B, TMEM51, TMEM52B, TMEM53, TMEM86A, TMIGD3, TMX2, TNFAIP1, TNFAIP3, TNFRSF11A, TNFRSF18, TNFSF9, TNIK, TNIP3, TNNT2, TNS1, TNS3, TOGARAM1,
TOP1MT, TP53BP1, TPBGL, TPCN1, TPD52L2, TPRA1, TPRG1, TPRG1L, TPSAB1, TRAF1, TRAF3, TREM2, TRERF1, TRIM3, TRIM36, TRIM39, TRIM47, TRIM65, TRIO, TRIP10, TRMO, TRNAU1AP, TRPM2, TSC1, TSPAN7,
TSPYL5, TTC31, TTL, TTLL4, TTYH3, TUBA1C, TUBB, TUBB6, TULP3, TUSC2, TVP23A, TXLNB, TXNDC12, TXNDC16, TXNRD1, TYROBP, UBAC1, UBAC2, UBD, UBE2D4, UBE2E2, UBE4B, UBL3, UBQLN4, UBXN6,
UNC13B, UQCC5, URGCP, USP2, USP36, USP49, USP51, UTP18, VAC14, VAMP8, VASH1, VAT1, VDAC1, VDAC2, VEGFB, VIPAS39, VMO1, VPS35L, VPS37C, VSIG4, VTI1B, WBP1L, WDFY4, WDR11, WDR17,
WDR19, WDR45B, WDR81, WDR91, WHRN, WNT5A, WSB2, WTAP, WWC2, WWC3, XCR1, XRCC1, XYLB, YBEY, YPEL4, ZBED1, ZBTB40, ZBTB46, ZBTB5, ZC3H10, ZC3H12C, ZCCHC14, ZDHHC5, ZFHX2, ZFYVE1,
ZHX2, ZMAT5, ZMIZ1, ZMIZ2, ZMYND15, ZNF132, ZNF134, ZNF219, ZNF232, ZNF263, ZNF311, ZNF317, ZNF331, ZNF438, ZNF469, ZNF473, ZNF577, ZNF582, ZNF584, ZNF614, ZNF629, ZNF649, ZNF691, ZNF704, ZNF710,
ZNF74, ZNF768, ZSCAN20, ZSCAN21, ZSCAN22, ZSCAN5A, ZSWIM4, ZW10, ZZEF1
